# SMIM29

Organism: Homo sapiens
Source: CM4AI KOLF21J CRISPRi Gene Perturbation Atlas, Harmonizome

Up-regulated genes (221):
ACE2, ACRBP, ADAM18, ADCY4, ADSL, AGXT2, AK2, AKTIP, ALDOB, ANKRD42, ARGFX, ARHGEF15, ARSF, ART1, ASIC3, ATP5PB, AXDND1, B3GALT6, B3GNT7, BCL2L15, BHMT, BORA, BTC, C1orf87, C1QTNF9B,
C2orf69, CALML5, CAPN14, CARS2, CCDC12, CCDC166, CCL27, CCL5, CCN3, CCNB3, CD80, CDH17, CDH19, CDKN2D, CEBPG, CELA2A, CELF4, CETN2, CFAP47, CFAP97D2, CHIT1, CLASP1, CLDN5, CLEC18B, CLEC18C,
CLEC3A, COA6, CPB1, CPZ, CRYAA, CSAG3, CSDC2, CSF1R, CSTA, CX3CL1, CYP2A6, DCC, DEFB135, DKKL1, DRD3, DUSP8, EIF1AX, EOMES, EPX, EXOSC6, F2RL3, FAM131C, FAM221B, FAM3D, FCN3,
FER1L6, FETUB, FEZF2, FGF4, FOXN4, GALR2, GET4, GFAP, GGCT, GGN, GHDC, GOLGA6B, GPAT2, GPR4, GSC, H1-8, HAO2, HBM, HGSNAT, HNF1A, HRH4, HTRA4, IL17REL, IL2RA, INSM2,
INTS5, IRF4, IRF8, ITFG2, JAML, KCNA2, KCNE2, KCNV1, KLHL38, KLK6, KRTAP5-7, LAMA4, LHFPL7, LIF, LMX1B, LRG1, LRRC43, LRRC46, LRRC52, LRRK2, LTB, LY6G6C, LYZ, MARCOL, MILR1,
MUC22, MYF6, NHLRC4, NIPAL4, NPBWR1, NPIPB12, NPIPB9, NPPA, NRN1, NTRK1, NUDC, ODF4, OLIG2, OPN1SW, OPRK1, OR51M1, OR56B4, OR8A1, OR8J1, PACSIN2, PATE1, PCDHGA4, PDCL3, PEAK3, PKHD1L1,
PLB1, PLCG1, PLGRKT, PLPP4, POTEJ, PRSS54, PSMA8, PTCD2, PTGR1, PTPN21, PTX3, RAB13, RAB36, RALGAPA2, RBP4, ROPN1, RORC, RTL5, S100A14, SCN10A, SERPINB8, SFRP5, SFTA2, SLC22A16, SLC25A4,
SLC26A9, SLC45A2, SMIM43, SMPD1, SMPD3, SMPX, SOST, SP140, SPAG8, SPATA22, SPINK6, SPMIP2, SPTBN5, ST8SIA6, SUMO1, SYT15, SYTL4, TACR2, TBX20, TEX29, TFEC, THSD1, TMC2, TMEM140, TMEM151A,
TMEM176A, TNFAIP3, TNFRSF13C, TREML1, TRIM42, TRIM60, TRIM7, TUBB8, UBE2U, UCHL1, ULBP3, WAS, ZFP57, ZNF273, ZNF385A, ZNF436, ZNF503, ZNF672, ZNF763, ZNF98, ZP2
